# Rofecoxib-111 uM in DMSO-Rat-Primary rat hepatocytes-1d

Organism: Rattus norvegicus
Source: Enrichr library DrugMatrix
Set type: genes differentially expressed in rat or human cells and tissues after a compound
Resource: https://ntp.niehs.nih.gov/drugmatrix/

Up-regulated or higher (276):
Nploc4, Dclre1a, Psat1, Dohh, Hspb8, Tmem147, Lsm14a, Cox5a, Cryab, Lars1, Stat1, Rnps1, Eif2s1, Slc25a3, Yae1, Npm1, Cebpd, Ccn2, Sec22b, Cldn3, Armc10, Gspt1, Pccb, Fam111a, Cyp2c11,
Alb, Rpl10, Pgrmc1, Mtpn, Cth, Bri3, Nsun2, Metap1, Tmed10, Hmga2, Rps20, Plk2, Slc3a2, Adi1, Copb2, Lamp2, Ephx1, Chmp6, Tnfrsf12a, Phlda3, Atp5mc2, Tmem97, Rnh1, Hnrnpa1, Srsf11,
Rab11fip5, Ccng1, Ctbp1, Ndufaf8, Pmvk, Ctsd, Odc1, Anxa5, Gsta2, Srm, Pgk1, Araf, Acsl1, Eef1b2, Cfi, Glod4, Serpina3m, Tsc22d1, Bzw1, Gbe1, Nudt21, Plekhb2, Mgst1, Tsku, Fbxo6,
Kcna2, Glod5, Xpo1, Hnrnpf, Ybx1, Sms, Minpp1, Mapkap1, Nherf1, Mrfap1, Cyb5b, Cxadr, Dstn, Maob, Emc10, Nme1, Fads1, Akr1c14, Ceacam1, Hprt1, Rab11b, Plat, Smad5, Septin2, Cyp1a1,
Selenbp1, Arpin, Dusp7, Arhgap21, Gnai3, Tars1, Ugdh, Ibsp, Azgp1, C4bpa, Aldh3a2, Arf5, Cd63, Rexo2, Acox1, Trir, Tmed2, Oser1, Mal2, Serp1, Apoe, RGD1565157, Rpsa, P4hb, Vdac2,
Rhoa, Cops9, Cyp2c6, Mbd3, Fetub, Rack1, Tle5, Sars1, Mtor, Gar1, Pkdcc, Cavin3, Asns, Cdkn1a, Atp5po, Papolb, Nr0b2, Cfl1, Litaf, Gpnmb, Slc31a1, Psme3, Ppp1r15a, Dnase2b, Hmgn1,
Popdc2, Stx4, Prdx2, Gtf2b, Map2k5, Pfdn1, Clic4, Ttc1, Tubb5, Ssr3, Fkbp1a, Hspa8, Retsat, Echs1, Abcb6, Scamp4, Atad1, Lyar, Gusb, Copg1, Psma1, Lamtor1, Epcam, Ap1ar, RGD1564906,
Srsf5, Abcc2, Gnpnat1, Mogs, Dnajc3, Pitpnb, Cdh1, Fam32a, Acsl3, Slc7a9, Ywhag, Psph, Uso1, Hsd3b7, Psma2, Smim14, Ppp1cb, Eif4a1, Canx, Ube3c, Cyb5a, Iftap, Ugt2b15, Pdia4, Med10,
Slc38a2, Trim28, Tuba1b, Gstm1, Nit1, Hmox1, Sephs2, Rab11a, Tmem41a, Smim7, Ppm1b, Rps15, Samm50, Rps3a, Col4a1, Ldlr, Tmbim6, Sgta, Tpp1, Bola3, Klc1, Ssr2, Slc19a1, Pmm2, Eif5,
Gc, Fhl2, Rbm10, Cyp1a2, Chac1, Grn, Hp, Eif2s2, Stmn1, Arl6ip5, Zfp36l1, Hmgcr, Psma6, Kmt5a, Rpl29, Sumo3, Rpl10a, Slc31a2, Cyp3a23-3a1, Tagln, Fads3, Tdrd7, Rps11, Uap1l1, Cisd1,
Gdi2, Sigmar1, Sec11c, Prps1, Map2k1, Sec11a, Gstp1, Csrp1, Naxd, Manf, Pon1, Hbp1, Cttn, Acta1, Ncdn, Bsg, Hmgcs1, Kdelr1, Hspa5, Gadd45a, Mpc1, Rps6, Ppp2ca, Cisd3, Copz1,
Ddx1

Down-regulated or lower (324):
Gstt3, Pon2, Acadl, Pgap6, Ndufb8, Hrg, Pabir1, G0s2, Kgd4, Herpud1, Rhoc, Resf1, Uqcrc2, Rpl39, Cpb2, Tgm2, Fcf1, Cib1, Pkp2, Psme2, Dusp3, Tmem205, Psmb9, Sc5d, Slc39a4,
Cnn3, Rps5, Slc22a1, Irf7, Pecr, Dnpep, Selenop, Taldo1, Plaa, Tln1, Sod1, Rpl23, Rnls, Lamp1, Immt, Psmb2, Dio3, Klf6, Cmbl, Snw1, Urod, Btg2, Tagln2, Mrps35, Stap2,
Dnajc8, Urah, Tsen34, Tpt1, Nme2, Kank1, Cfap20, Rnf128, Rarres2, Ube2j2, Pdlim1, Gabarap, Trappc13, UGT1A6, Cxcl11, RGD1561181, Atp5f1a, Pmpca, Tceal9, Serpina3n, Pyroxd2, Agrn, Tacr1, Rps8, Vmp1,
Mrps33, Rras, Net1, Polr2g, Tm4sf4, Psmd2, Snx3, Creg1, Reln, Cstb, Eci3, Tgoln2, Nptxr, Tmpo, Wdr83os, Sult1a1, Pah, Dync1i2, Cideb, Srrm2, Ugp2, Selenow, Prph, Clu, Bcap31,
Lipc, Rps19, Acp2, Gclc, Skap2, Ndufs2, Nisch, Atp5mf, C13h1orf115, Ctdsp1, Acaa2, Hsd17b6, Btf3, Comt, Cops6, C2, Higd2a, Itpa, Cdv3l1, Cyp2e1, Shfl, Ubr7, Eif4e2, Rnase4, Akr1b15,
Nedd4, Ppfibp1, Cdc50a, Lcn2, Snrpel1, Aifm1, Ddx6, Egln1, Aox1, Ndufa3, Ctsl, St3gal6, Pttg1ip, Tspan31, Pacc1, Irf1, Akr7a3, Rbis, Snx2, B3galnt1, Gpha2, Atp6v0b, Usp14, Rps17, Khk,
Serping1, Swi5, Tent2, Mrps12, Mrps30, Akr1d1, Mrpl16, Psme1, Lage3, Arl6, Ppif, Psmc1, Ubl3, Mat2b, Vegfa, Cdh17, Ywhah, Micos10, Pnrc1, Gclm, Rbbp7, Tmem176a, Dhrs3, Son, Itih4,
Ca3, Adtrp, Nedd8, Tbca, Dhrs1, Apcs, Bmp1, Apoa1, Fbxw5, Rpl6, Cxcl9, Furin, Hnrnpm, Sh3bgr, Glul, LOC100910973, Chpt1, Serbp1, Adss2, Zfand6, HSD3B, Ldhal1, Ostf1, Uqcrh, Sdf4,
Mrpl32, Zwint, Cxxc5, Nlgn2, Selenoh, Rbm39, Asgr1, Xpo7, Esd, Mtarc2, Mif, Hikeshi, Rps10, Rufy1, Ndufb11, Atg12, Rnf130, Lgals3, Fbxl5, Nr1h4, Gpm6a, Pdia3, Diaph1, Bcas2, Cdk11bl1,
Lyplal1, Hsbp1, Psmc4, Yipf1, Lsm5, Atp5mc3, Trappc1, Atp6ap2, Orm1, Rhog, Hspe1, Cidea, Slc22a18, Dram2, Serpinb9, Perp, Apoc1, Psmd4, Cxcl16, Vdac3, Vtn, Pcbp1, Churc1, Depp1, Hadh,
Hnrnpk, Vamp5, Lias, Ythdf3, Prelid1, Bkgd, Spp2, Tubb4b, Nfe2l2, Mst1, Tfrc, Cnppd1, Usp33, Nrep, Carhsp1, Lhpp, Sptbn1, Txn1, Apoa2, Atp5f1c, Enpp3, Decr1, Ebpl, Gsta3, HIAT1,
Eif3h, Upb1, Acsl4, Acta2, Cox17, Ccni, Prr13, Ndufa5, Tmem183a, Rbp1, Osgin1, A2m, Ctsf, Wdr13, Nipsnap1, Jun, Psmb10, Cr1l, Xylb, Ldha, Rab5if, Afg3l2, Babam2, Itih3, Glyatl2,
Adora3, LOC120101643, Dynll1, Auh, Sqor, F5, Acad8, Atp5f1d, Cyp2c22, Yipf5, Skic8, Cdo1, Psmc2, F10, Wbp2, Nipsnap3a, Rpl12, Wdr1, Sod2, Park7, Sar1b, Ninj1, Psma5, Sdhb
